Set: Vemurafenib UACC62 48hr-0.1uM GSE64741
Species: Homo sapiens
Database: Enrichr library RNA-Seq Disease Gene and Drug Signatures from GEO
Study: GSE64741
Set type: genes differentially expressed between conditions of a GEO RNA-seq study
Resource: http://www.ncbi.nlm.nih.gov/geo/

Up-regulated or higher (497):
SNX18, CTSA, SEC14L1, MICAL1, RHOQ, DSTN, MT-ND1, BCAN, SRP14, MCAM, MAN2B1, ANGPTL7, FUT8, P2RX7, MYO10, TUBA1A, MTRNR2L8, KLF9, TMEM59, KLHL24, JUN, GDE1, PIGT, MED15, SCP2,
PTPRM, ABI1, ENDOD1, MTRNR2L11, STX7, SIPA1L2, HEXA, MBP, APOD, MITF, CD99, UBE2H, HIBADH, MLPH, SRM, SLC1A4, COL4A5, MTCH1, STARD3, PCDHGC3, TRAK2, RAPGEF1, CAPN3, ACAN, VPS41,
ARPC1B, TUBB2A, ATF3, PLEKHA4, ATP6V1C1, ARMC9, UBC, PAX3, SORT1, SERPINB6, MATN2, ALCAM, PLCG2, ANKRD28, DDX5, FYN, TBC1D16, ASPA, SMPD1, PKD2, PBXIP1, ETS1, TNS2, GREB1, PCSK6,
TANGO2, SEMA3C, ALG6, PI15, NCOA2, MEGF8, TIMP2, TBX2, RHOBTB3, ATP6V1A, SCPEP1, SNN, FAM177A1, MTRNR2L1, TNS3, PDE4DIP, MSC, MXD4, B2M, GPM6B, PLD3, CTNS, MREG, SLC25A29, OSTM1,
SQSTM1, PINK1, TP53INP2, ESRP1, H2AC6, THRA, IL17D, PLA2G6, GSN, ATF4, PHACTR1, SLCO4A1, ANXA5, ANTXR1, PFN2, MARCKS, KIAA0930, SOX4, TAX1BP3, MT-CO2, ADD3, AHCYL2, CDKN1A, OSGIN1, AMOTL2,
NIBAN1, SASH1, HNMT, CD59, S100A10, AKAP11, TGDS, AKAP12, S100A1, OS9, RAB5A, GAA, FIS1, PLK2, CRYAB, FMNL2, STX3, BEST1, GPC1, GPNMB, ZFYVE1, RAB7A, STAT2, BBS5, ST6GALNAC2,
TFAP2A, SEMA6A, MAF, CCDC9B, BTG1, PTPRS, TXNRD1, MEGF9, ITM2B, RNF13, ABHD2, SLC12A2, LRIG1, EEIG1, ARHGAP24, SAT2, CORO1B, TOM1, GRIK2, SERINC1, ATP1B1, NPLOC4, HADHB, LRP1, PCDHB2,
PRKD1, RAB38, ANGPTL2, MPZ, FAT1, THBS1, DCT, ASPH, CAPN1, ALAD, MMP14, METTL9, MMP17, TKT, RP11-777B9, NPTXR, PTEN, SPARC, DNAJB4, VEPH1, PLXNB1, AKIRIN2, BACE1, PMP22, MAP2K2,
CELSR2, GBA1, INPPL1, CNP, SLC23A2, MTRNR2L12, DYNC1LI2, MAN2A2, LAMA2, RAB5B, CNPPD1, ABHD4, MAVS, BMF, TRAK1, CGGBP1, TSC22D1, ADI1, MAPT, CA8, COL6A2, SH3D19, CTTN, CLIP1, SIRT2,
PPP2R5A, PNMA1, DIP2B, HMGXB3, TYR, PRAME, HSF4, PLP1, DNASE2, DNAJB2, PEA15, MOB3B, MAP3K3, APOLD1, NUMA1, GLMP, S100A13, CLCN7, MMP2, SLC40A1, PTPRJ, SERINC3, CHPF, ARHGEF17, ANK3,
GOLIM4, CTSB, SPTBN1, STON1, SESN3, LAMA5, COL16A1, ACADVL, CD68, ABCB5, CD99L2, HBP1, CBLB, DUSP3, SECISBP2L, GABARAPL1, MTCL1, INF2, NAPA, FOSL2, NQO1, CD9, CCNL2, WDFY1, PKNOX2,
ATP6V1F, ACSF2, RSRP1, PITHD1, TRIM9, CIRBP, ATP6V1D, ZMAT3, RETREG2, ZFAND5, PEBP1, PRUNE2, ARMCX3, OAF, C1orf198, CALCOCO1, ATP2B4, NFE2L2, PIK3R3, FAM13B, MT-ND5, SOX10, CTSF, GPR137B, ANKFY1,
PLCD3, AK1, ATP6V0D1, EDNRB, FSTL1, MT-CO3, AK3, STAT6, SLFN5, FAHD2B, CTSK, NECAP2, SLC25A5, FTL, NDUFB5, PPP1R15A, PEPD, MT-ND6, CDKN1B, DECR1, NREP, ARL4C, ERMP1, MYRF, CTSD,
TLE5, COL27A1, MYL6, SGCD, H2AJ, CITED1, ALDH3A2, SRSF8, PSAP, PLXNB3, POLK, CLIC4, KIFC2, SLC44A1, C1R, ARSA, C1S, KIDINS220, TM7SF3, CERS4, ARHGEF37, POR, KCNE4, FTH1, CRYL1,
FBXO44, FMN2, RP11-443P15, FLYWCH1, AC010970, FLOT1, SULT1A1, MRPL44, HACL2, ABLIM3, RAB27A, SAT1, CPQ, COL9A3, RTL8C, PARP1, SRXN1, NRP2, AHNAK, CAPN2, KAT2B, COL5A2, ATG2A, H3-3A, MTRNR2L4,
TPP1, GNPDA1, TGFBR2, HMGB3, PLEKHA5, TUBB3, NRBP2, AOPEP, HMOX1, LSAMP, ADD1, VAT1, LBH, PPFIA1, TRIM16, EPHX1, SORBS2, ZNF536, ANXA2, AP000769, STARD13, TP53INP1, CDV3, GNA13, PDZRN3,
NID1, SHTN1, EPS15, MLANA, TALDO1, PRIMA1, XRCC5, QKI, LRP10, EID1, FAM53B, LYPLA2, CRYGS, VGLL4, L1CAM, SPTAN1, FRG2DP, TOM1L2, GRN, WIPI1, SLC6A8, PLEKHM2, ASAH1, LRCH3, SELENOW,
SOD2, ZNF106, ATP6V1E1, ADSS1, TRIM2, WBP1, PPP2R5B, TSPAN10, LGI3, SLC11A2, PAPSS2, LAPTM4A, GPAT4, SEMA3D, SGCB, MCC, STK32A, TBC1D7, PMEL, GABARAP, HLA-E, ZEB2, BMP1, HSPB1, RNF144A,
HLA-A, RAB2A, CDS2, CCN2, IRS2, FAM234A, CLSTN1, NPC2, GPRC5B, GDF11, CERT1, SLC35E2B, GULP1, MTRNR2L10, LAMB2, LZTS1, TRIM16L, ARHGEF10L, MFGE8, PIR, RUNX1, UAP1L1, PPP1R12C, LCTL, PHLDB2,
AP5Z1, ATP2A2, TNFRSF14, MTRNR2L6, MPRIP, ACAP3, PTTG1IP, KLHL21, GRINA, MT-ND3, PGD, LYST, PRDX1, ASNSD1, ACO2, MXI1, DUSP22, CD44, CCN3, ATP6V1B2, ATP6V0E1, AP1S2

Down-regulated or lower (498):
ACSL3 ACSS2 ACTB ACTG1 ACTN1 ACTN4 ACTR2 ADAM12 ADAM15 ADGRG1 AGMO AHCY AHR AK2 AK4 AKAP6 ALDOA ANKS1A ANLN ANXA1 AP2S1 APMAP APP ARHGAP5 ARHGEF11
ATOX1 ATP13A3 ATP1A1 ATP1B3 ATP2B1 ATP5F1A ATP5F1B ATP5F1C ATP5F1E ATP5MC3 ATP9A BAALC BACE2 BECN1 BSG BTF3 BZW1 BZW2 C1QBP C1QTNF3 CALD1 CALM2 CALR CALU CANX
CAP1 CAPRIN1 CBX3 CCDC50 CCNB1 CCT2 CCT3 CCT4 CCT5 CCT6A CCT7 CCT8 CD320 CDC42EP3 CEMIP CENPF CEP170B CHCHD2 CHL1 CLIC1 CLTC CNBP COL4A2 COLGALT1 COPA
COPB2 COTL1 CRTAP CSDE1 CSE1L CSPG4 CST3 CTHRC1 CTNNB1 CTSC CYCS DAAM2 DDOST DDX21 DDX3X DHX15 DHX9 DNAJC10 DOCK10 DSTYK DUSP4 DUSP6 DYNC1H1 EEF1A1 EEF1B2
EEF1G EEF2 EIF1AX EIF2S3 EIF3B EIF3C EIF3D EIF3E EIF3I EIF3L EIF4A1 EIF4B EIF4G1 EIF4G2 EIF4H EIF5A EMC1 EMILIN1 ENO1 EPHA3 EPRS1 ERO1A ETV4 ETV5 EXT2
EXTL1 FABP5 FABP7 FARP2 FASN FASTKD4 FBL FGFRL1 FHL2 FKBP10 FKBP1A FKBP4 FKBP9 FMOD FN1 FRMD4A GANAB GARS1 GAS7 GCN1 GDF15 GLO1 GNAS GNB4 GNG12
GNS GOLM1 GPD2 GPI H2AZ1 HDGF HDLBP HEXB HIF1A HK1 HK2 HMCN1 HMGA1 HMGB1 HMGCR HMGN2 HNRNPA1 HNRNPA2B1 HNRNPA3 HNRNPC HNRNPH1 HNRNPK HNRNPL HNRNPM HNRNPU
HSP90AA1 HSP90AB1 HSP90B1 HSPA4 HSPA5 HSPA8 HSPA9 HSPD1 HUWE1 HYOU1 IARS1 IARS2 ICAM1 IFI16 IGFBP3 IL13RA2 IL1RAP ILF3 IMPDH2 INPP5F IPO7 IQGAP1 ITGA10 ITGA4 ITGA6
ITGA9 ITGB3 ITGB5 ITIH5 ITIH6 ITPRID2 KARS1 KCTD20 KDELR2 KIRREL1 KPNA2 KPNB1 LAMA4 LAMB1 LAMC1 LARS1 LDHA LDHB LDLR LGALS1 LIMS1 LMAN1 LMNB2 LOXL2 LOXL3
LPL LRPAP1 LRPPRC LRRC59 LY6E MACF1 MAGEA4 MAP2 MDH2 MIF MIMS1 MMP16 MORF4L2 MRPL3 MSN MT-ATP6 MT-ATP8 MT-CYB MT-ND2 MT-ND4 MT-ND4L MT2A MTHFD2 MTPN MTUS1
MYH10 MYO5A NACA NAMPT NAP1L1 NCAPD2 NDRG1 NFATC2 NHSL1 NIBAN2 NIPAL3 NMD3 NME1 NME2 NOC2L NOMO1 NOP56 NOP58 NPM1 NRCAM NUCKS1 NUCLEOLIN OAZ1 ODC1 OSMR
P3H2 P4HA1 P4HB PA2G4 PABPC1 PABPC4 PAICS PCOLCE PDIA3 PDIA4 PDIA6 PEG10 PES1 PFN1 PGAM1 PGK1 PHB1 PHLDA1 PITPNC1 PKM PLAT PLOD1 PLXNB2 POFUT1 POLD2
PPIA PPIB PPT1 PRDX4 PRDX6 PRKAR1A PRKCD PRKDC PRMT5 PRPF8 PRRC2C PRRX1 PRSS23 PSME3 PTBP1 PTGES3 PTGFRN PTMA PTMS PTPA PTPN1 PTPRF PTPRZ1 PYGB RACK1
RAD21 RAN RBM3 RCAN1 RCN1 REV3L RHOC RND3 ROBO1 RPL10 RPL10A RPL11 RPL12 RPL13 RPL13A RPL14 RPL15 RPL17 RPL18 RPL18A RPL19 RPL22 RPL23 RPL23A RPL23AP42
RPL24 RPL26 RPL27 RPL27A RPL28 RPL29 RPL3 RPL30 RPL31 RPL32 RPL35 RPL35A RPL36 RPL36A RPL37 RPL37A RPL38 RPL39 RPL4 RPL41 RPL5 RPL6 RPL7 RPL7A RPL8
RPL9P8 RPLP0 RPLP1 RPLP2 RPN1 RPN2 RPS10 RPS11 RPS12 RPS13 RPS14 RPS15 RPS15A RPS16 RPS17 RPS18 RPS19 RPS2 RPS20 RPS21 RPS23 RPS24 RPS25 RPS27A RPS29
RPS3 RPS3A RPS4X RPS5 RPS6 RPS6KA3 RPS7 RPS8 RPSA RRM2 RSL1D1 RUVBL1 RUVBL2 S100A6 S100B SCARB1 SCARB2 SCD SDC3 SDCBP SELENON SERBP1 SERPINA3 SERPINE2 SERPINH1
SET SF3B3 SGK1 SH2B3 SHC1 SHMT2 SLC1A5 SLC20A1 SLC26A2 SLC4A7 SLC5A3 SMAP2 SMIM3 SMTN SND1 SNRNP200 SNRPB SNRPB2 SNX1 SNX10 SOD3 SPRED1 SPRY4 SREBF2 SRPX
SRSF3 SSR3 SSRP1 ST6GAL1 STK26 STMN1 SWAP70 SYNCRIP TAB3 TFRC TIMP1 TIMP3 TM4SF1 TMEM123 TMSB10 TNC TNFRSF19 TOP2A TPI1 TPM3 TPM4 TPT1 TPX2 TRIB2 TRIM28
TSR1 TUBA1B TUBA1C TUBB TXNDC5 U2SURP UBA1 UBA52 UGP2 UQCRH VARS1 VCAN VDAC1 VIM WDR3 WWTR1 XPO1 XRCC6 YBX1 YWHAE YWHAG ZCCHC24 ZFP91
